Organism: Homo sapiens
Source: Harmonizome dataset Carcinogenome Chemical Perturbation Carcinogenicity Signatures
Set type: small molecule perturbation
Association: gene-small molecule perturbation associations by differential expression of gene following small molecule perturbation
Measurement: gene expression by L1000 assay

Increased expression (1000):
CDPF1, IL1B, MYLK, MCOLN1, DNAJB2, PLA2G15, WFS1, DUSP14, DYRK3, DDB2, FHL2, GRN, CALCOCO1, P4HA2, LRP10, FDXR, FOXO4, IRF9, NCF2, STAT1, SESN1, DKK3, ABHD4, CEMIP2, UBE2L6,
POLD4, HMOX1, UBQLN2, LRPAP1, SLCO3A1, CHIC2, CADM1, SERPINE1, SAMD9, TNFAIP1, SKIC2, INPP1, RNF25, PRAF2, ITFG1, CRELD1, PHLDA3, ULK1, GABARAPL1, LSR, IP6K2, PHF21A, PMAIP1, GDI1, EFNB1,
TRIB1, RELB, LIN37, P4HTM, ZNF79, CAB39L, TEX14, DRAP1, GRM6, GPC1, CHKB, FAT1, PKDREJ, TIMP2, COL7A1, YIPF1, ABCB6, STK10, TRIM21, TBX3, BDKRB2, KDM6B, TRAFD1, PPP2R5B, TERF2IP,
ACKR3, APBB3, SCPEP1, CSRNP2, ANO2, TNIP1, ARID5B, LGMN, IGFBP3, CTSF, NISCH, G6PC2, EGFL6, HNRNPC, TMEM45A, CAMTA2, PTPN1, MARCHF2, ZNF821, ISG15, TSHZ2, APOL2, H2AC6, PIK3IP1, AEN,
AGRP, KIAA1614, ICAM1, TMEM59, KCTD17, SIN3B, PI4K2A, CCDC92, PHKG2, CYP11B2, IL23A, ADAMTSL2, ATF3, MAF, GPR87, SH3BP5, PTP4A3, DNAI4, PDE1B, HECTD3, IRF6, RNF103, ZC3H12A, H2BC21, VPS11,
CCL20, CCL3L3, PROZ, COL9A2, HSD17B14, DRD1, TMPRSS5, STAT2, PRAMEF12, YPEL5, TNFSF9, SQSTM1, TSNAXIP1, DDA1, CNPY4, TCP11, SPSB3, MED9, SUGCT, PCDHGA9, ALX3, PSG2, SHFL, HEXA, TMEM94,
DNAH2, PGK2, DHX58, SLC8B1, PSMD2, HLA-G, PLK3, PTGIR, IDUA, BEGAIN, KIAA0319, TNFAIP8L2-SCNM1, TMUB2, ERBB4, KATNIP, OAS2, SLC12A6, MSX2, PEX16, ABCA1, IRF7, RAB4B, PGPEP1, OR12D3, GCC1,
ECH1, SRP14, ANKRA2, BSDC1, TRIM22, NINJ1, ADAM2, CST5, ZBP1, RAP1GAP, ATOSB, ADGRD2, TMSB4Y, LOC127933115, CRYGB, OPTN, WRNIP1, ZNF536, TAAR2, FKBP6, NOPCHAP1, CYP17A1, SCRN3, NR0B2, FBXW10B,
ARID3A, ARPIN-AP3S2, TMEM127, DGKA, DYRK1B, ATG4B, TUFT1, PTPRU, GNAI1, ARAP1, IL24, CERS4, OR7C2, STX4, MAGEA9B, CPT2, PRKACG, BLCAP, ABCC1, IFT70A, CYTH1, CCR3, OR1F1, KLHL18, MOGAT3,
MVP, VPS16, GPR137, PLXNB1, CRX, H1-2, LOC124906280, CCDC71, SLC12A4, HSD17B1, GATA2, MTMR10, SH2D2A, PMFBP1, EFCAB6, USP27X, ACTR8, ATPAF2, PCDHA10, PLEKHO2, TIGAR, FAM90A1, FURIN, MX1, SMAD3,
IQSEC3, LRIG2, TRIM45, PSKH1, KCND1, NAIP, TMEM265, SYCP1, POMGNT1, GSDMB, GOLGA1, PLA2G6, ROM1, DNAH17, SSTR3, ELAVL3, TSHB, VSX1, IGF2R, USP9Y, ADRA2B, MMP27, SLC6A7, ADAMTS13, CDIP1,
CCPG1, GAA, SLC1A7, ATP6V0D1, KRT24, TRPV5, KIAA0319L, PTHLH, ABCG1, VPS37C, RABEP2, RUBCN, SUPT7L, GP9, ATG2A, IZUMO4, NAGK, GTF2B, KLC3, KRT32, CLN3, CCNJL, CDH22, OPRK1, LUZP4,
NEU2, CPSF4, HSPBAP1, PLD3, MAGEL2, TRIM49D2, TMEM140, IFI6, ZFR2, KIF26B, GRB7, GCM1, STARD3, ARSA, VAV1, JCAD, SSUH2, RNF122, TPST2, DACH1, VPS39, CANT1, KIF3B, ELMO2, IP6K1,
TULP2, GBX1, TUT1, SCAND1, PRKRIP1, DAZL, TTC21B, SMPD1, ST6GALNAC2, MAN2C1, CLTCL1, NECAP1, MSI1, GAL3ST4, GALNS, PRAMEF10, HCAR3, HPCAL4, AKAP4, ZC2HC1C, SLC30A3, MAGEA8, GDPD5, RRAGC, LINC02210-CRHR1,
ADAMTS6, ZNF415, GAS6, KRTAP5-3, PCDH12, BCO1, EGF, CTSA, WLS, PRH1-TAS2R14, HTR1E, MYF5, DUSP8, PLA2G4C, OGFR, HINFP, PDK2, CARD9, DKKL1, ZFTRAF1, TRAPPC14, STXBP2, ZKSCAN3, HLA-F, ZNF688,
TAC3, SLC38A7, RFPL3, SPIN2A, NHERF4, NR5A1, CD101, KCNJ10, ABCC10, MPPED1, BEX4, LYPD3, ARHGAP25, MAP4K2, PDCD1LG2, NHLH1, USP29, AJAP1, PRAMEF13, CETN1, HSFX2, IFI27, ARHGEF18, AMN, WDTC1,
ATP6AP1, REM1, XDH, MMP24OS, LIMK2, INSL6, ING4, WHRN, STXBP1, YIPF3, PERP, ZFY, WNT11, KLK1, DDRGK1, HSF2BP, RPGRIP1, IL25, BECN1, ZCWPW1, TRIM62, CTLA4, CNTN2, SARM1, ADAM21,
KRT3, CXADR, GPR137B, BMPR2, ACTL7B, ABCA7, AGPAT4, IRGQ, SYN3, ISG20, MBD1, PICK1, AOC2, ZNG1A, TGFB3, ATG13, CASP9, TNF, ADAP2, CSAD, NACAD, APOL5, APH1B, PIK3R3, MYCL,
ESS2, SLC9A5, SYP, OR10H1, NTF3, ALAS1, DZANK1, SLC1A6, SEC14L5, GK2, KCNJ2, ZSWIM8, CYB5R1, HUNK, FUT5, TBX4, SLC2A9, PLCH2, FAAP24, CHP2, NECAP2, HYOU1, IL36G, LUC7L, LRRC32,
PPME1, TXLNA, RALGDS, SEPTIN4, RIGI, KCNJ14, C6orf89, REC8, NINL, DNALI1, SLC12A3, HTR2C, OPRD1, SUGP1, GPATCH2L, CROT, ZNF345, CORT, PINK1, CRLF2, SEMA5A, RNF19A, TAS2R1, DOHH, RGS14,
CYTH2, SHARPIN, AVPR1B, CPLX3, TKTL1, GM2A, FGFR4, FAM110A, SMIM10L1, HERC3, TREM2, SEC14L4, MMP19, USP47, TP53I3, SDC3, EMC7, ADAM23, PSG3, DNMT3A, RASL11B, NTN3, BTG1, CYP11B1, CATSPERB,
GABARAP, LMAN1L, ZNF224, CLCN7, WNT7A, GNGT2, DENND4A, PMP22, H2BC12, PSG7, KIR3DL3, PPP1R16B, OSBPL2, ANXA8L1, PAEP, DIPK2B, MYO16, KLHL24, SLC7A4, INKA2, ETV7, DOC2B, HLX, N4BP1, CHRNA10,
ZBTB40, SPTBN5, COG4, CYP11A1, TLN2, PROP1, CRYBB1, HTR6, SLC49A3, ZNF232, WHR1, ZNF654, RBM41, ODAD2, AVPR2, BEST1, PCYT1B, SLC2A4, CYB5R2, SEC31B, POC1B-GALNT4, SLC2A1, SULT1A2, WASHC5, PODNL1,
SLC2A6, MAPKBP1, PHTF1, TARS2, RUSC2, DMPK, MUC13, RALYL, SLC7A10, CDKL3, VWA7, LOC102723713, HHLA1, CYP2A7, ARMCX4, CBFA2T2, OLFML2A, SCN4A, ABHD8, CACNG2, SIL1, NOMO3, IQSEC2, TMC5, DUSP11,
UBXN6, PLXNA1, MC2R, ZNF446, CYTH4, VWA5A, PIGU, ZC4H2, RING1, SEMA3C, TMEM259, NCSTN, KRT17, CD37, KCNA5, SLC31A2, LY6G5C, HSPB3, RASGRP3, CEL, TRIM29, SLC9A1, PSG6, PILRA, TAS2R3,
SYNRG, NEO1, EFCC1, NR6A1, AOAH, PSG5, CPLANE2, CES2, CACNA1C, INHBC, HDAC5, THY1, AIPL1, NGRN, CHMP5, ZNF358, S1PR2, IGF1R, WDR44, PSG11, CYSLTR2, CDK3, ZMAT3, IFNW1, SHCBP1L,
TMEM132A, AICDA, GRIP2, ADAMTS7, CLCA2, ST3GAL5, IL22RA1, PLCB2, HLA-B, C2CD3, ABL2, ZNF701, NXF2B, CATSPERH, MOCS3, H2AC19, AP5Z1, SPSB1, INPP5K, ZBTB17, HAO2, TCIRG1, ADAM30, HMX1, TBX21,
CYP21A2, INPPL1, ZNF212, SPI1, MAPK7, LAMB3, IL1RAPL2, ZNF606, IRF1, MICALL1, TAF7L, CST2, MAU2, BTG4, FGF12, PLPPR4, PDGFA, MYO5A, ABCD1, IDS, PRKX, AIRIM, ARL4C, TASL, APOBR,
FAM13B, SLC4A3, UTY, CLEC4E, NXPE4, TSGA10, IST1, EPAS1, CMTR1, TEC, LOC124904942, PSG4, BORCS8, UPK2, CD83, GBA1, FBXL8, COL11A1, GPR6, ANKH, KLHL1, RGCC, DNAJC28, PIGT, SHC2,
TCP10L, ROBO3, SDK2, PLAAT2, GNB3, SNPH, NHLH2, RBMY1J, INPP5B, BMP1, UBE2Q1, CACFD1, IL9R, ZNF14, CDKN2B, EHD1, KRT6A, OXCT2, TWIST1, UBQLN3, FYN, PFKFB4, AGO4, MACO1, TDRD12,
BRINP1, ST8SIA5, CHRNG, DAB2, NRIP2, TMEM53, GPR162, OR7A5, LHB, MMAB, FGF20, INO80B, RFX3, IER5, PRLH, CASP8, CST8, ATP4A, TAAR5, PCYT1A, DLX5, FBXL18, EBI3, DCTN1, AP1G2,
KDM8, EFNA1, DDX60, ZNF112, NPHP4, VPS8, SLC29A3, SERPINB8, ALOXE3, ADAMTSL4, FGF3, PTK2B, REEP2, OR10J1, FSTL4, TMEM223, ZKSCAN7, ANKRD44, GSTA3, BBC3, KIF17, SNCA, SYT12, NEUROG3, SLC26A1,
SIK2, NFKBIE, GGTLC1, TAGLN3, LHX3, CARD14, NEK11, PBXIP1, KCNJ5, FASLG, ZPBP, CCDC40, SCN9A, RSAD2, XAF1, PRX, OR3A3, CFB, NDRG1, PRDM11, PCBP3, ZNF506, CCT8L2, FAH, GSDME,
IFIT2, TRANK1, KCNB1, TRNAU1AP, BRME1, GJC2, NDUFAF5, N4BP3, DHX38, TUBG2, NDE1, SPANXB1, TMEM40, PSORS1C1, SLC8A2, ZER1, DNAI1, ABHD6, TCF15, KIAA0930, LZTR1, CSDC2, SAMD4B, LIMD2, KRT23,
SYNC, ATG4A, JUP, SEMA6C, ADAMTS12, IL17RA, BTG3, CFAP46, LPCAT3, ARHGAP44, NGB, TLE6, TSC1, RANBP3, CIC, WDR26, LFNG, AGAP2, DLX6, GPR32, CHST5, STAP2, KRT75, ANKZF1, PLA2R1,
WNT4, PRSS50, MMP28, LMTK2, TXNRD2, TK2, ITIH4, BTG2, PHF1, PAF1, CCP110, GRK1, GNAT1, ABCC5, SIRPA, MXD4, CNKSR1, RBM22, GSDMD, INPP5D, TBC1D17, PROX1, TNS4, KISS1, ZGPAT,
TKFC, PAMR1, PDZD7, NPFFR1, CCL22, NBEAL2, IFT54, B3GALT4, TMEM143, HAND2, RGPD1, TRPA1, SFRP5, SLC16A6, S100A13, ZXDA, GIPR, JUN, AKAP8L, FBN2, PDE6A, FCHO1, SLC22A1, ELAPOR1, IFI44,
CHRM2, TFIP11, SAMD14, FILIP1L, DNAJC4, HSD3B2, CIRSR, CLSTN3, HCN4, NADSYN1, LILRB5, CELF3, LY6G6C, YPEL1, APOL1, FAM246A, EEF1AKMT4-ECE2, FBLN2, NDOR1, NFKBIL1, PACC1, FST, TTC13, BCL9, DIO3,
RAB6B, CIAO3, CES3, DNASE2B, ESR2, TP53TG5, RIPPLY3, PRKAB2, MMP24, NTAN1, GPR132, SEMA3E, PAFAH2, HECW1, SAP25, CNKSR2, CAMK1D, VNN2, ZFYVE26, DRD2, RHBDD3, MYL6, TOP3B, GPRC5D, LCAT,
FRAT1, A4GALT, PPP1R14D, DNAH7, RBCK1, ULBP1, DLK2, ADGRG3, ZBED1, ACSBG2, CYP2A6, GCHFR, ARHGEF38, BICDL1, KCNJ4, QRICH1, PAOX, H2AB2, FGF18, ARSD, OXT, OVCA2, CUL7, KLRG1, PHEX

Decreased expression (1000):
DDIT4, CDC20, TIMM9, UBE2C, LBR, FABP5, CCNB2, ASPM, POLE2, KIF14, CCNA2, MELK, PSMG1, CDK1, MAD2L1, DLGAP5, CDK4, MCM3, PARP1, DCK, TMEM109, HMMR, CDKN3, PLK1, TOP2A,
PCBD1, STMN1, EZH2, KIF20A, PBK, CRTAP, TTK, BIRC5, NCAPG2, AURKA, TSEN2, MYC, CENPA, C1QBP, KIF4A, RPIA, TPX2, KIF15, ENOPH1, CDCA3, PAFAH1B3, TM9SF3, HJURP, CEP55, CDCA4,
PSRC1, CENPU, PRC1, DEPDC1, SUV39H1, CDC45, BZW2, DBF4, PDSS1, NUSAP1, VRK1, ABCE1, NCAPH, HDAC2, LSM2, KIF11, MKI67, CDK7, NEK2, RACGAP1, SDHB, TCERG1, PAXIP1, AKT1, TACC3,
LMNB1, HNRNPA2B1, MTHFD2, SPC25, PUF60, MTHFD1, HMGB2, NUP205, CKS1B, MCM10, IARS1, MCM6, RFC3, GINS2, NPM3, IMPDH2, NEIL3, ECD, PIMREG, HADH, PTTG1, FBXO5, NAT10, SSBP1, CCNC,
TMPO, LDHD, MRPL3, MRPL12, UCHL5, CBR3, NHP2, HSPD1, PYCR1, VDAC1, SNRPE, EXOSC8, TRIP13, EPRS1, MNAT1, POLA1, CENPN, PARP2, ANP32B, ERCC6L, MRPS16, ANP32E, CHEK2, TIPIN, YME1L1,
TROAP, IARS2, IPO7, OIP5, MRPL19, SEPHS1, RPA3, DNM1L, CCNF, SLC35F2, NCAPD3, APPL1, SLIRP, H2AZ1, NUP85, NOLC1, CCT6A, SNRPA, EXO1, SPDL1, KIF23, SUPT16H, DEK, CCT4, ELOVL6,
RUVBL1, CUTC, GCSH, UBE2S, CDCA8, SNRPD2, COQ3, RUVBL2, DNAJC9, EIF3E, FOXM1, ANXA7, NME4, NDC1, HMGB1, THAP11, HAUS4, NUP54, TRIM28, USP1, NPM1, MSMO1, RBMX, EBNA1BP2, NDC80,
SKA1, LYPLA1, CSE1L, KIF18A, GTF2A2, MRPS2, MCM5, SRMS, LSM6, DDX46, ANXA2, TMEM243, HNRNPF, PRKDC, POLA2, BAG3, LPGAT1, NUP43, PHGDH, CDC6, TDP1, BORA, LSM3, TRMT5, LSM5,
CKS2, ANAPC1, FBL, TKT, ITGB3BP, G3BP1, IPO5, PGM1, RBM28, IPO4, CNIH1, PRMT1, CPNE3, ASF1B, INSIG1, ZWINT, PARPBP, DTYMK, HAT1, ZFAND1, CCNB1IP1, RFC2, AXIN1, CKAP5, PTGES3,
XPO1, FANCI, SLC5A6, RBM14-RBM4, CCNB1, DONSON, CD81, PRMT3, DSG2, NCK2, NUP37, ERH, ACOD1, RRM1, YKT6, PSMA3, DHFR, CHAF1B, UCK2, MIS18A, SMC4, SRSF3, SEH1L, CYCS, HMGN1,
XPOT, CENPE, PPA2, SPAG5, ITGAE, PRMT5, TRMT11, UQCR10, HDDC2, MAK16, NPR2, WDR43, AKR7A2, SIGMAR1, ELAVL1, DAZAP1, CCT7, KIF18B, ACYP1, TIMM23, MRPL58, UBE3C, SSRP1, CDT1, FAM216A,
LOC124905557, MCUR1, COASY, SH3D19, AIMP1, DHX29, HNRNPD, HNRNPAB, COQ2, ALDH18A1, SYNE2, PDCD2, DTL, GDI2, RAN, NOP16, DCPS, GTF2E2, PLK4, RTRAF, NCAPG, RFC4, SHCBP1, CENPF, OLA1,
WDR12, NDUFAF4, MPZL1, TMX1, TOP2B, GRSF1, PAICS, IDE, PCMT1, SAE1, CETN3, U2SURP, SNRPF, ANAPC10, SET, NOC3L, MPHOSPH9, PUS1, PA2G4, CYREN, PYGL, GPD1L, BCL7B, MTIF2, TUBG1,
DDX10, PMS1, ARHGAP19, EXOSC9, HPRT1, KIFC1, NAE1, PFKP, PFAS, CCDC59, SMARCD2, TMEM38B, MED28, WAPL, ADSL, IGLL1, DDX50, GAR1, TUBGCP4, TP53RK, EIF4EBP1, BUB3, CBX3, VDAC3, STOML2,
GPHN, MCTS1, CCT3, MRPS33, SYNCRIP, CHEK1, SNRPD3, SRSF2, GMPS, DLAT, RNPS1, IDI1, IMPDH1, POLR3K, MRPL42, INPP4B, ATAD2, AHSA1, SUMF2, EIF4E, SNRPG, PPRC1, KDM1A, GINS1, HNRNPDL,
NMD3, MCM4, PSMD14, CDK6, CDC25C, SYPL1, PPIH, CPAP, APEX1, PSMD8, NIT2, PAK1IP1, CCT5, KPNA2, FKBP5, NSMAF, FKBP3, CDC123, AARS1, MCM7, BARD1, RAD23B, RRM2, SMARCC1, ASCC3,
PSIP1, PUS7, NUCKS1, CKAP2, PAGR1, KIAA0586, DCTD, NUP133, LDHB, TK1, FIRRM, MTPAP, DSCC1, HNRNPA3, LRPPRC, ATP5F1C, PTBP1, CLTC, ATP6V1D, SEC61G, IMPA2, RIOX2, RPP30, ZNF83, XRCC5,
BLMH, CENPX, MCMBP, MRPS7, CCNI, THOC7, HSPA14, KIF2C, CLNS1A, GTSE1, TIMM8A, NELFB, PXMP2, PCLAF, PRPF19, UBE2E1, SPRY2, AFG3L2, ASNS, TMED10, CD320, TFDP1, HACD3, RCC1, IFRD2,
BMS1, TAC4, SRSF9, USP13, ZWILCH, DNAJC5, EIF3B, THG1L, TRA2B, RPL36AL, CNOT7, RMI1, LSM4, KIF20B, CMC2, FXN, BUD23, DDX39A, JADE1, BDH1, SLC25A40, DDX1, SRP72, EMC8, MBNL1,
APOO, GPSM2, MCUB, LTF, PEBP1, BRIX1, NOL11, PTMA, HSPE1, UAP1, SMYD2, RAI1, MRPL17, RPL39L, SNUPN, FEN1, PPIP5K2, TUBB, PPARG, CENPM, UBE2V2, NUDT21, NAA15, PALS1, TIMM13,
DDX54, CHPT1, NSMCE4A, HNRNPM, RWDD1, SLC27A5, HMGCS1, MRPL16, ECT2, SERPINH1, HNRNPR, UXT, SF3A1, TMEM168, AGO2, ALG6, LARS1, RPL35, SAV1, ARL6IP1, CBFB, PDIA5, BOP1, HMGN4, CLN6,
METTL4, ARL5A, SMC1A, CNDP2, KDELR2, CHL1, POLR3G, GMDS, HNRNPUL1, AK4, MTREX, ZC3H4, ALG5, SLC2A4RG, CCT8, WDR82, PDS5A, STAG2, DARS2, BLM, NDUFB6, YES1, LAS1L, PTER, NPC2,
DNA2, LANCL2, GEMIN2, INTS13, NUP93, TSPAN13, LSM8, PCDHB11, TAF15, NUP107, DNAJC2, SLC25A5, EIF2S1, MKRN2, ARPC1A, MGP, RBBP4, FDFT1, CPSF6, TOMM22, UBB, REPIN1, SNX5, CAND1, TOMM6,
MRPL15, LDHA, CAPZA2, B4GAT1, TUBGCP3, DHTKD1, TFB2M, MTMR2, HOXC6, PROSER1, GNL3, ZMYM1, CRLF3, SACS, GART, SEPTIN7, ECHS1, SEC13, PCCB, PPP1R14B, TBP, BCLAF1, MYBL2, COPS4, DENR,
SLC39A4, GLB1L2, HLTF, CENPI, RBBP8, ARHGAP11A, DKC1, ENO1, TMEM267, SLC25A2, FBXL4, GGCT, ZNF22, KPNA3, ANKRD17, DYNC1H1, PIGH, NCAPD2, TBCA, CS, SRP9, CAPRIN1, CBR1, ACLY, RPL34,
PALS2, MOCS2, CARM1, SSR1, MSH6, ADI1, GLRX5, RBM3, TMEM100, MRPL24, POLR2F, SERBP1, USO1, MTERF3, METRN, VTA1, TWNK, WDHD1, HACD2, JPT1, PNN, MSH2, MAP3K6, HLA-DRB3, MTDH,
NOAZFP, PSPH, RPP40, BAHCC1, EIF4H, ATG3, THEM6, ZNF146, FXYD5, POMK, TEX10, AP1AR, PRPF8, MRPS35, PLP2, SAP30, MRTO4, POT1, CISD1, HSPB1, RPP25, OXSM, GTF3A, YWHAH, ACTR6,
PUM3, KLF2, LSM7, TBL1XR1, CACYBP, DNAAF2, RPRD1A, NARS2, SEC23IP, TTC27, USP39, COMMD10, LUC7L2, COPZ1, DARS1, ABHD10, C2CD5, HSPA8, HAX1, NARS1, ANAPC15, FAM111A, STIL, PUM2, PPA1,
FASTKD3, VBP1, YEATS4, POLR3D, TFB1M, GMPPB, ICAM3, TUBA1B, TXNDC5, PSMG2, SETD5, NOL8, ANAPC5, VRK2, SHMT2, CDC25B, POP5, CDC23, ATP5MC1, PDZD8, APIP, CHRNA5, BUB1, CEP43, GRB14,
DNMT1, PGAM4, ZMYND11, DNAJC24, COMMD1, ZZZ3, MRPS18B, SNRNP25, MRPS27, P2RX5, UBA2, H2AX, ZDHHC6, SELL, ELP4, GYS1, CEP83, SDHAF3, RPN1, RPS7, HSP90AB1, DUT, PPID, HMGN2, UBR7,
FAF1, HDAC1, SIVA1, CTPS1, FER, SLC25A46, AGPAT5, PRPF18, ABCC4, MAP3K4, BMPR1A, TOMM20, PCDHB16, EXOC5, MDN1, NT5DC2, BRCA1, CHORDC1, NME1, PMPCA, GPN3, GLOD4, HEATR1, LARP4B, SLC37A4,
CDC7, TUBA1C, OGFRL1, AMDHD2, RPL18, RHOBTB3, PFN1, DDX18, GMFB, MDH2, SLC25A32, GNB1, NXT1, GEMIN4, UPF2, DNTTIP2, RPL7, SNRPA1, ZNF207, MRPL23, FCF1, RAB33B, IMP4, SRPK1, NSA2,
AKAP11, LYPLA1-TCEA1, SLC7A1, GALNT11, MRPL11, TMED2, DCLRE1C, EIF4B, RAD21, RAMP3, SEPTIN9, DNMT3B, CTDNEP1, IBTK, RIOX1, SMAP1, ATG5, RBBP7, PSMD12, METTL1, NFYB, CENPS-CORT, EIF4ENIF1, CLOCK, EDNRB,
RHOT1, PUS7L, SF3B3, PUDP, OXCT1, HEATR3, ZBTB24, TRAPPC4, GSTO1, CBLL1, PTDSS1, TAF5, PES1, RMDN1, POLD1, LINC02762, SF3A2, CUL1, SKIC8, SMARCA4, ADGRA3, SEC23A, PAPOLA, SNU13, RSL24D1,
HSP90AA1, AIMP2, WWTR1, APRT, MRPL48, PRKCB, GTPBP8, TMEM248, HLA-DRB4, TARS1, PDCD6IP, NUTF2, ADNP2, PDCD5, GUF1, PRPS2, XPNPEP1, NDUFAB1, TSPAN3, TMEM33, MRPL39, SPCS3, RNASEH2A, LOC124907782, TASOR,
HNRNPK, USPL1, INTS12, RPL36, ORC6, LOC128966597, AUNIP, IFITM2, SF3A3, AIFM1, ENOSF1, SDAD1, SNRPB2, RTCB, LRRC59, DKK1, POLE3, PSMD1, TMEM126B, SELENOT, HNRNPU, MTCH2, JADE2, POLR2H, CHCHD3,
ECPAS, MATR3, RPS27, FRG1, WDR3, DCXR, MSN, PTPN3, GRID1, GET1, SLC25A13, MDC1, PCOLCE2, YARS1, RPAP3, THYN1, FAM3C, RIDA, CSTF3, ZNF443, EEF1E1, CDK8, RXYLT1, EPS8, COPS5,
PEX3, UBXN8, SEMA4D, EIF4A3, MLLT10, USP14, NUDT1, NR2F2, SSR3, CYP51A1, SLBP, GTF3C3, ANKRD27, MRGBP, EEF1B2, ESD, RFC5, SUCLG2, SLC19A2, ATP5F1A, CAPN7, CASP8AP2, BLVRA, YTHDF2, UTP20,
CLPX, NFIL3, ITM2A, AASS, RPL11, VWA8, COX10, RRP1B, MMS19, GYG1, GALNT1, GTF2H5, PITPNC1, VTI1B, WAC, SPTLC1, EIF2D, BICD2, LIPT1, SUB1, FKBP14, PRELID3B, MCM9, COMMD8, ARHGDIB,
DPY19L4, UTP18, AK6, DOCK2, ISOC2, TOM1L1, SCD, CCT2, RIOK2, UQCRC2, NNT, MICU2, NASP, PGRMC1, ARMCX5, TCOF1, DPYD, HSDL2, SNX3, ECHDC1, MRS2, FN3KRP, RPS15A, SMC5, AP2S1

Gene set: CRCGN015_MCF10A.WT.HP_24H:C20
mitoxantrone 3.33 um perturbation at 24 h in MCF10A.WT.HP (Carcinogenome)
